Organism: Homo sapiens
Source: Enrichr library LINCS L1000 Chem Pert
Set type: genes differentially expressed after treatment with a drug or compound
Resource: https://clue.io/

Up-regulated or higher (77):
CSTA, ADCY9, IGFBP7, SPAG1, ADGRA3, SELENOP, IFI27, HSPA6, ACKR3, WAC, GLS, MT1E, F2RL1, AUTS2, RELB, STK39, PTHLH, RPIA, JADE2, CTSS, RAP1GAP2, CDR2, DCP1A, TGFBI, COQ10B,
ERAP2, ZBTB18, WAPL, SPEN, APLP2, AKAP8, GORASP2, ZNF91, IFITM1, SELL, RNMT, FUCA1, PPP2CB, CEBPG, CLDN1, TXNIP, RASSF2, HMOX1, SERTAD2, ZC3H11A, CIAPIN1, RSL1D1, SH3GLB1, CASP10, MICB,
CYFIP2, FOLR1, FEZ1, FASTKD5, YTHDF1, SCARB2, TNFAIP8, HSP90B1, IL6ST, ABAT, MICAL2, ANXA3, CD163, CHERP, KLHL24, CCDC92, EDEM1, LGALS2, SERPINB7, MMP10, DENND1B, BHLHE40, SOX9, RNF19B, SAT1,
NTRK2, RYBP

Down-regulated or lower (111):
- ACADVL (acyl-CoA dehydrogenase very long chain)
- ADH1B (alcohol dehydrogenase 1B (class I), beta polypeptide)
- AEBP1 (AE binding protein 1)
- AGR2 (anterior gradient 2, protein disulphide isomerase family member)
- AKR1B10 (aldo-keto reductase family 1 member B10)
- AKR1C1 (aldo-keto reductase family 1 member C1)
- AKR1C2 (aldo-keto reductase family 1 member C2)
- AKR1C3 (aldo-keto reductase family 1 member C3)
- AMIGO2 (adhesion molecule with Ig like domain 2)
- ANPEP (alanyl aminopeptidase, membrane)
- ANXA1 (annexin A1)
- AOPEP (aminopeptidase O (putative))
- APOLD1 (apolipoprotein L domain containing 1)
- ARMCX1 (armadillo repeat containing X-linked 1)
- ATP1A2 (ATPase Na+/K+ transporting subunit alpha 2)
- AZGP1 (alpha-2-glycoprotein 1, zinc-binding)
- BASP1 (brain abundant membrane attached signal protein 1)
- BLMH (bleomycin hydrolase)
- CAV2 (caveolin 2)
- CD24 (CD24 molecule)
- CD36 (CD36 molecule (CD36 blood group))
- CDC25B (cell division cycle 25B)
- CDKN3 (cyclin dependent kinase inhibitor 3)
- CFD (complement factor D)
- CHMP4A (charged multivesicular body protein 4A)
- CILP (cartilage intermediate layer protein)
- CNN1 (calponin 1)
- COL14A1 (collagen type XIV alpha 1 chain)
- COL3A1 (collagen type III alpha 1 chain)
- COMMD4 (COMM domain containing 4)
- CPA3 (carboxypeptidase A3)
- CRABP2 (cellular retinoic acid binding protein 2)
- CX3CR1 (C-X3-C motif chemokine receptor 1)
- DCN (decorin)
- DEPP1 (DEPP autophagy regulator 1)
- DES (desmin)
- EGFR (epidermal growth factor receptor)
- EID1 (EP300 interacting inhibitor of differentiation 1)
- EIF4A1 (eukaryotic translation initiation factor 4A1)
- FKBP11 (FKBP prolyl isomerase 11)
- FXYD3 (FXYD domain containing ion transport regulator 3)
- G6PD (glucose-6-phosphate dehydrogenase)
- GAS1 (growth arrest specific 1)
- GBA1LP (glucosylceramidase beta 1 like, pseudogene)
- GJA1 (gap junction protein alpha 1)
- GOLGA8A (golgin A8 family member A)
- GOLGA8B (golgin A8 family member B)
- HOXB2 (homeobox B2)
- HPGD (15-hydroxyprostaglandin dehydrogenase)
- HPSE (heparanase)
- HSPB1 (heat shock protein family B (small) member 1)
- ID1 (inhibitor of DNA binding 1)
- IMPDH2 (inosine monophosphate dehydrogenase 2)
- INTS3 (integrator complex subunit 3)
- KCNMA1 (potassium calcium-activated channel subfamily M alpha 1)
- KRT18 (keratin 18)
- LAMA4 (laminin subunit alpha 4)
- LEPR (leptin receptor)
- LHFPL6 (LHFPL tetraspan subfamily member 6)
- LRP10 (LDL receptor related protein 10)
- LRRC17 (leucine rich repeat containing 17)
- LTBP1 (latent transforming growth factor beta binding protein 1)
- LUM (lumican)
- LXN (latexin)
- MAP3K5 (mitogen-activated protein kinase kinase kinase 5)
- MBOAT7 (membrane bound acylglycerophosphatidylinositol O-acyltransferase MBOAT7)
- MEF2C (myocyte enhancer factor 2C)
- MEIS1 (Meis homeobox 1)
- MEIS2 (Meis homeobox 2)
- MET (MET proto-oncogene, receptor tyrosine kinase)
- MLPH (melanophilin)
- MYH11 (myosin heavy chain 11)
- MYL1 (myosin light chain 1)
- MYL6B (myosin light chain 6B)
- NPTX2 (neuronal pentraxin 2)
- PAFAH1B3 (platelet activating factor acetylhydrolase 1b catalytic subunit 3)
- PCCA (propionyl-CoA carboxylase subunit alpha)
- PLN (phospholamban)
- PLPP2 (phospholipid phosphatase 2)
- POLE2 (DNA polymerase epsilon 2, accessory subunit)
- PPIB (peptidylprolyl isomerase B)
- PTGER3 (prostaglandin E receptor 3)
- RGS1 (regulator of G protein signaling 1)
- RGS4 (regulator of G protein signaling 4)
- RPA3 (replication protein A3)
- RRM2 (ribonucleotide reductase regulatory subunit M2)
- S100A7 (S100 calcium binding protein A7)
- SCD (stearoyl-CoA desaturase)
- SFN (stratifin)
- SKIC2 (SKI2 subunit of superkiller complex)
- SLPI (secretory leukocyte peptidase inhibitor)
- SMC4 (structural maintenance of chromosomes 4)
- SPDEF (SAM pointed domain containing ETS transcription factor)
- SPINK1 (serine peptidase inhibitor Kazal type 1)
- SPON2 (spondin 2)
- SPRY1 (sprouty RTK signaling antagonist 1)
- STMN1 (stathmin 1)
- SYNGR1 (synaptogyrin 1)
- TCN1 (transcobalamin 1)
- THBS4 (thrombospondin 4)
- TIMM17B (translocase of inner mitochondrial membrane 17B)
- TIMM8B (translocase of inner mitochondrial membrane 8 homolog B)
- TMEM14A (transmembrane protein 14A)
- TPBG (trophoblast glycoprotein)
- TPD52L1 (TPD52 like 1)
- TPM2 (tropomyosin 2)
- TRIP6 (thyroid hormone receptor interactor 6)
- TST (thiosulfate sulfurtransferase)
- TTC39A (tetratricopeptide repeat domain 39A)
- WIF1 (Wnt inhibitory factor 1)
- XBP1 (X-box binding protein 1)

Set: LJP006 SKBR3 24H-BMS-387032-0.12
